Piclamilast-17 mg/kg in CMC-Rat-Heart-5d
Rattus norvegicus, Enrichr library DrugMatrix

Set type: genes differentially expressed in rat or human cells and tissues after a compound
Resource: https://ntp.niehs.nih.gov/drugmatrix/

Up-regulated or higher (335):
Sod2, Lgals3, Pln, Sod1, Ptpn11, Uba3, Ndufs6, Usp14, Rhoa, Lamp2, Adh1c, Nexn, Prkar1a, Acta2, Plekhb2, Bzw2, Snrpb, Adamts9, Tmem126a, Gatad2b, Sfr1, Arrdc2, Crym, Ndufa10l1, Pnpla2,
Gpcpd1, Fabp4, Map2k1, Septin2, Acsl1, Pdk2, Tmem252, Mrps28, Tsc22d3, Psmc5, Arl1, Ndufb10, Hspb7, Cisd1, Prdx1, Slc25a20, Rock2, Mtch2, Canx, Sub1, Casq2, Spsb1, Cox8b, Rapgef5, Hnrnpa1,
Bag3, Bri3, Atad1, Ets2, Rpl39, Sertad1, Ppp2r1b, Lypla1, Eef1b2, Dst, Anxa5, Sesn1, Atp5f1c, Fth1, Tceal9, Cyb5b, Rps20, Adamts1, Dram2, Ppp1ca, Tpt1, C7h8orf82, Fgf1, Cox17, Eci3,
Zfp36, Sf3b2, Csrp3, Mrps35, Bpnt1, Tmod1, Fam162a, Stard7, Got2, Pfkm, Lmcd1, Atp5mc2, Hmox1, Tpm4, Spry1, Lrg1, Pola2, Fitm2, Aldh6a1, Anp32a, Ifngr1, Cfl1, Eef1g, Ednra, Slc25a3,
Ece1, Tnfrsf12a, Dynlt3, Ybx1, Cdc50a, Tomm22, Trnt1, Ewsr1, Vim, Pdk4, Bzw1, Ndufs2, Armc10, Phb2, Cavin3, Mdh2, Tspan3, Tsen34, Ramp2, Psma1, Aqp7, Nr1d2, Rack1, Fam107a, Acadl,
Ube2l3, Psmd11, Ppp2ca, Etfb, Lypla2, Tomm20, Col6a3, Rps8, Timm17a, Tle5, Calm2, Cdc42, Fkbp5, Esam, Rps7-ps20, Coprs, Trim72, Acaa2, RT1-Da, Cox5a, Cisd3, Itm2c, Penk, Enc1, Tmed10,
C1qbp, Nnt, Rpl32, LOC120101643, Dab2ip, Adra1b, Cycs, Pdp1, Clpp, Eif2s1, Ldaf1, Mfn1, Rbm8a, Dcn, Mgp, Rpsa, Rps17, Lgals1, Gbe1, Rtl8a, Ccn2, Jam2, Ctla2a, Cryab, Cd1d1,
Rpl35a, Vamp5, Adprhl1, Hadhb, Hprt1, Ywhag, Emc3, Tceal8, Eif3g, Zdhhc4, Cav1, Gpihbp1, Cd36, Atp6v1f, Bfar, Apoo, Atf3, Clta, Rps3a, Cidea, Tcp1, Kmt5c, Ywhae, Ube2b, Ddx50,
Wdr83os, Igfbp6, Cdip1, Thada, Napa, Tmed9, Sypl1, Tmem65, Rab28, Dync1i2, Egln3, Ccng1, Gstp1, Vdac2, Tmed2, Mmp14, Mrpl43, Lrpprc, Rpl10a, Stat3, Dgat2, Arf4, Acox1, Rpl29, S100a9,
Mrpl54, Rab4a, Chpt1, Idh3g, Trim63, Ndufa3, Timm8a1, Snw1, Timm23, Alkbh3, Serf2, Uqcc1, Arl6ip5, Glul, Psenen, Hspb6, Ivns1abp, Gda, Atp1b3, Bhlhe41, Slc25a4, Klf9, Lmod2, Cyp4b1, Foxa3,
Hmgb1, Sparc, Pfdn2, Ap1s2, F3, Gdi2, Idh3a, Tfrc, Acta1, Zfp638, Suclg1, Coq7, Eif4ebp1, Nr0b2, Pdlim1, Pts, Tubb4b, Cct2, Pcbp1, Npm1, Pdlim5, Atp5pb, Calm3, Atp6v0b, Xirp1,
Pcolce, Psmc1, Arl8b, Atp5f1a, Fkbp1a, Tsc22d4, Atp5po, Mif, Rpl6, Podxl, Srgn, RGD1561181, Adsl, Polr2c, Abra, Ybx3, Dnaja2, Pecam1, Rbpms, Rgs5, Nptn, Clic4, Resf1, Rnf10, Echs1,
Dstn, Arid2, Gadd45a, Coa5, Psmb4, Ccnd2, Mrpl41, Fgl2, Pmpca, Fhl1, Ndufaf8, Tagln2, Eif5, Arl2bp, Fech, Babam1, Itgb1, Rraga, Cebpd, Ap2m1, Med1, Tacr1, Tcp11l2, Cox6a2, Cd63,
Atp5mc1, Rbm3, Bach1, Uqcrh, Atp1b1, Rab11b, Mrpl18, Ndufb11, Plcg1, Hsbp1

Down-regulated or lower (265):
Slc12a7, Schip1, G0s2, Kgd4, Rps6, Hrc, Hnrnpm, Mims1, St6galnac2, Tppp3, Ccnl1, Tmem134, Glod5, Hk1, Spink8, Mrps5, Ccdc141, Aldh3a2, Nrep, Nap1l4, Nlgn2, Gpx3, Slc6a8, Atp5mc3, Irf2bpl,
Hip1, Ciapin1, Rpl23, Gja1, Sgcb, Furin, Kiaa1191, Il2rg, Ibsp, Cxxc5, Otud4, Plec, Mlip, Myh9, Chst10, Pitpnb, Inpp5a, Fhl2, Acss2, Fos, Rpl12, Phldb1, Dctn5, Afg3l2, Cd74,
Mmp15, Shisa5, Sert1, Dock9, Selenof, Acadvl, Ldhal1, Cops6, Lamb2, Wsb2, Ltbp4, Cox7a2l, Atp5f1d, Bsg, Lzts2, Uqcrc2, Bmal1, Slc4a3, Cggbp1, Ckm, Rmi1, Poglut3, Ndufs7, Nudt18, Tpd52l1,
Mccc1, Rbis, Scn7a, Popdc2, Sparcl1, Mxd4, Pmp22, Ucp2, Timm10, Smad5, Pkdcc, Tfam, Marchf6, Pcsk6, Alas1, Pgk1, Akr1b1, Tns1, Tjp1, Akt2, Mavs, Stt3b, Dsp, Inhbe, Bckdhb,
Lrrc4b, Hdac7, Mrpl42, Pklr, Mrps24, Sltm, Bckdk, Fyco1, Alpk3, Col4a5, Gclm, Msl2, Vegfa, Tarbp2, Cox7b, Fblim1, Hspa8, Pecr, Txnip, Tbca, Gypc, Nomo1, Mpnd, Tpm1, Mmp2,
Chd4, Pccb, Faap24, Psmb7, Churc1, Tmem14c, Pcca, Sdhd, Alas2, Ankrd10, Egln1, Hcfc1r1, Dyrk2, Vdac3, Rrad, Kcnk3, Snx33, Slc38a2, Mrpl15, Cavin1, Prph, Ldha, Banf1, Pnrc1, Ank2,
Txn1, Ndufv2, Mrfap1, Ndufb8, Brd7, Zfp36l1, Hspa5, Adrb2, Eif4e, Copa, Htra3, Tmem38a, Akt1, Hhatl, Gfm1, Atp2b1, Larp4b, Maf1, Pum2, Hrg, Pdk1, Smtn, St3gal6, Myh11, Btbd1,
Tmpo, Selenbp1, Cope, Med25, Cpd, Sdhb, Fahd2a, Clic2, Hand1, Dlc1, Rnpep, Txndc15, Hadh, Ehd4, Dapk1, Kmt2b, Dusp3, Adora3, Tnni3, Hspb8, Pla2g5, Cavin2, Klf4, Dus1l, Trim35,
LOC690109, Obscn, Sln, Sar1b, Raly, Dnajc15, Cdkn1a, Mtx2, Mllt6, Sorbs1, Immt, Cops9, Pabir1, Nptxr, Col5a3, Ppp1r9b, Puf60, Ndufb5, Cpt1b, Fam98b, Arhgap21, Ddx6, Pdia3, Notch1, Ivd,
Tmem223, Snn, Sptbn1, Gadd45gip1, Ccni, Rhot1, Dennd5a, Ldb3, Ahdc1, Plpp3, Gpn1, Dnpep, Rpl10, Clk4, Nudt4, Anpep, Pcmtd2, Dnaaf9, Spop, Ccnt2, Selenop, Shank3, Plat, Ppp1r18, Cbx6,
Macrod1, Tln1, Map1a, Igfbp5, Sorbs2, Mrpl52, Cdc5l, Plxnb1, Strip1, Btf3, Zeb1, Retsat, Ywhah, Lage3, Acadm
